CRCGN009_HEPG2_24H:L16
Homo sapiens, Harmonizome dataset Carcinogenome Chemical Perturbation Carcinogenicity Signatures

ethinyl estradiol 4.97 um perturbation at 24 h in HEPG2 (Carcinogenome)

Set type: small molecule perturbation
Association: gene-small molecule perturbation associations by differential expression of gene following small molecule perturbation
Measurement: gene expression by L1000 assay

Increased expression (18):
- EPHB2 (EPH receptor B2)
- HERC6 (HECT and RLD domain containing E3 ubiquitin protein ligase family member 6)
- NOTCH1 (notch receptor 1)
- CYCS (cytochrome c, somatic)
- SFTPB (surfactant protein B)
- TIAM1 (TIAM Rac1 associated GEF 1)
- ABHD6 (abhydrolase domain containing 6, acylglycerol lipase)
- CHN1 (chimerin 1)
- HEBP1 (heme binding protein 1)
- DIPK1A (divergent protein kinase domain 1A)
- SNAP25 (synaptosome associated protein 25)
- DDX42 (DEAD-box helicase 42)
- DYNLT3 (dynein light chain Tctex-type 3)
- GGH (gamma-glutamyl hydrolase)
- ISG15 (ISG15 ubiquitin like modifier)
- KLHL21 (kelch like family member 21)
- NCOA6 (nuclear receptor coactivator 6)
- IFIT1 (interferon induced protein with tetratricopeptide repeats 1)

Decreased expression (36):
PCNA, CNDP2, ST6GALNAC2, MRPS2, LDHD, CCNB2, SLC7A5, IDH1, PLK1, COG7, CDC20, MAP4K4, ZNF586, NSDHL, DERA, LSM5, TLR4, UBFD1, ACAA1, PPP1R26, TSPAN1, MSMB, KIF22, CSK, PSMD2,
SGCG, PPP2R3C, COG2, GNLY, SLC2A11, METTL9, RRP12, SUPV3L1, PTPN21, NKG7, RAB3B
